KU-C104218
Homo sapiens, Enrichr library LINCS L1000 Chem Pert Consensus Sigs

Set type: genes differentially expressed after treatment with a drug or compound
Resource: https://maayanlab.cloud/sigcom-lincs/#/Download

Up-regulated or higher (248):
ABCA8, ABCD3, ABLIM1, ADCY7, ADIPOR2, ADORA2B, AGR2, AHCYL2, AHR, AKR1B1, AKR1B10, AKR1C2, AKR1C3, AKT3, ALDH1A1, ALDH3A1, ALDH3B1, AMIGO2, ANK3, ANXA1, ARHGEF40, ASXL2, ATP6V1D, AUTS2, AXL,
B4GALT5, BDH2, BICC1, BPIFA1, C3, CA12, CAPN2, CCN2, CD27, CD52, CD59, CD70, CDC20, CDC25B, CDC42EP3, CDH6, CDS1, CEACAM5, CEACAM6, CEMIP, CFI, CHL1, CHORDC1, CILP, CLEC11A,
COL10A1, COL5A2, COMT, CPB1, CRABP2, CSTA, CTNND1, CTSC, CX3CR1, CYP11B2, CYP1B1, CYP4B1, DHRS3, DKK1, DLC1, DMXL2, DPYD, DPYSL2, DSE, DSP, DTX4, EDEM1, EGR3, EIF1AX, EIF4H,
ENC1, EPHX1, ERBIN, ERH, ESR1, EXPH5, F3, FAP, FBLN5, FEZ1, FLRT3, FMO2, FN1, FSTL1, FXYD3, FZD2, GABRP, GALC, GCLM, GLIPR1, GNAS, GPR37, GPRC5A, HEATR1, HEG1,
HERC6, HOMER3, HOPX, HOXB2, HPSE, HSPA8, ID1, ID3, IFI44, IFI44L, IFIT1, IFITM1, IFITM2, IFITM3, IKBKE, INHBA, JMJD6, KCNJ2, KLK10, KLK6, KRT18, KRT19, KRT5, KRT6A, KRT7,
KRT81, LAMB1, LAPTM4B, LAT2, LDOC1, LGALS1, LMCD1, LPAR1, LPXN, LRIF1, LTBP2, LY6E, MAGED1, MB, MBOAT2, MBOAT7, MET, MICAL2, MKNK1, MLPH, MTHFD1, MUC16, MUC4, MYL1, MYL12A,
NAV3, NEK7, NFATC3, NOTCH2, NPEPL1, NQO1, NR2F6, OAS2, OPHN1, P2RX5, PAPSS2, PARP2, PDGFC, PDGFRA, PDZD2, PEG10, PEG3, PIGB, PITX1, PLAC8, PLAT, PLAUR, PLK2, PLXNB2, PNMA2,
POLE2, PON2, POPDC3, PPIF, PPP1R9A, PRDX1, PRMT1, PSCA, PTPRN2, PUDP, RASGRP1, RBKS, RFTN1, RGCC, RGS4, RHOBTB3, RPA3, RPIA, S100A14, S100A2, S100A9, S100P, SCGB1D2, SCGB2A1, SCNN1A,
SELENBP1, SEMA4A, SERPINA1, SERPINE2, SFRP1, SFTPB, SGCE, SLC16A4, SLC25A37, SLC39A8, SLC7A11, SLPI, SMAGP, SMURF2, SNRPB, SNX5, SORL1, SPINK5, SPRR1B, SPRR3, SSBP2, ST6GALNAC5, STK26, TES, THBS1,
THY1, TIMM17B, TIMP1, TLR4, TMEM123, TMEM230, TMX4, TNFRSF1A, TOR4A, TRPS1, TSPAN1, TTN, TXNL4B, VCAN, VTCN1, WFDC2, ZBED2, ZFHX4, ZFP36L1, ZNF264, ZNF410, ZNF83, ZNF91

Down-regulated or lower (242):
A2M, ACKR3, ACP5, ACTG2, ADGRG6, ADM, ALDH4A1, ALDOB, AMDHD2, ANGPT2, ANGPTL2, APOC3, APOLD1, ARFGAP3, ARG2, ATG2A, ATP1B3, ATP5F1D, BCAT1, BCL11B, BIRC3, BMI1, BMX, C1QB, C2CD5,
CA2, CADPS2, CAMK2N1, CASP2, CCDC47, CCDC86, CCL20, CCN3, CD93, CDC42BPB, CDH16, CDK6, CHST2, CKB, CLCN7, CLEC16A, CLEC2B, CLGN, CNN1, COL18A1, COL9A2, COL9A3, COMMD3, CORO1C, COX7A1,
COXFA4L2, CRIP2, CRY1, CSRP1, CUX2, CX3CL1, CXADR, CXCL9, DCHS1, DEPP1, DES, DGKZ, DPP4, DST, EDNRB, EEIG1, EIF2S3, EIF5A, EMP2, ERG, ETV5, F12, FABP1, FADS3, FAM107A,
FBXO21, FGFR3, FHL1, FKBP5, FOXN3, FZD5, GAL, GJA1, GNA11, GPC3, GPNMB, GPR17, GRN, GSN, GUCY1A1, HBB, HDAC9, HEBP1, HECA, HGD, HIP1R, HLA-C, HMG20B, HMGA1, HNRNPL,
HSPA2, HSPB8, HYAL1, ICAM1, IGFBP1, IL13RA2, IL32, INSIG1, INSM1, ITGA6, JAG2, KANK1, KCNAB1, KCNK3, KDR, KHDRBS3, KLF11, KLK2, KLK3, L1TD1, LBP, LGR5, LPCAT1, LSM5, LTBP3,
MATN2, MCOLN1, MFAP4, MFSD12, MGP, MICALL1, MINK1, MMP12, MMP3, MMRN1, MRTFB, MT1G, MT1M, MTA1, MTCL1, MTUS1, MYH11, NAV2, NDRG1, NEFH, NPAS2, NPTXR, NPY1R, NQO2, NRN1,
NSMF, NUDT4, NUPR1, OLFM1, OLFM4, PAGE4, PALM, PBLD, PCK1, PCOLCE2, PDCD4, PDXDC1, PEBP1, PIK3CB, PIP5K1C, PITPNC1, PLA2G2A, PLCB3, PLIN2, PLN, PLPP1, PLPPR4, PODXL, PRR7, PTP4A3,
PWP1, RASIP1, RBM34, REG1A, REG3A, RGS10, RNF128, RPS4Y1, SCML1, SCN3A, SCRG1, SDC2, SELE, SEPHS2, SERINC5, SETBP1, SLC25A1, SLC33A1, SLC37A4, SLC3A1, SLC6A8, SMTN, SOCS1, SORBS1, SOX9,
SPARCL1, SPON2, SPSB3, SRPRB, STC1, STUB1, STXBP2, SULT1C2, SUPV3L1, SYNM, TAP1, TCFL5, TCIM, TGFBR2, THBD, TIE1, TIGAR, TLE3, TMEM45A, TMSB15A, TNC, TNKS2, TPM2, TPP1, TRPM4,
TSC2, TSPAN8, TUBB2A, TXNDC9, TYRP1, UBA5, UGDH, UQCRB, VDAC1, VEGFB, VPS28, VPS51, WASF1, WFDC1, ZIC1, ZNF423, ZYX
